Organism: Homo sapiens
Source: Enrichr library LINCS L1000 Chem Pert
Set type: genes differentially expressed after treatment with a drug or compound
Resource: https://clue.io/

Up-regulated or higher (29):
ABR, ADH5, ALDOA, ARRB2, ASB8, BAZ2A, CACYBP, CAT, CDH3, CEP76, CLEC1B, CPD, DICER1, DLGAP4, GBE1, HSPH1, L1CAM, MARS1, MELK, NAXD, NOTCH1, PAX4, PLCE1, PRB1, PTK2B,
RAB3GAP1, S100A13, ZXDB, ZXDC

Down-regulated or lower (17):
HESX1 ADCY2 BBIP1 HCN2 CYLD BLOC1S1 DPY19L4 DPM2 FGA PPP1R12B BAIAP2 RPP38 BLNK ABCD1 PPP6R1 DSN1 UBE3C

Set: CPC006 PC3 6H-BRD-K45399554-10.0
